Organism: Homo sapiens
Source: Harmonizome dataset Tahoe Therapeutics Tahoe 100M Perturbation Atlas
Set type: drug perturbation
Association: gene-drug perturbation associations by differential expression of gene following drug perturbation
Measurement: gene expression by RNA-seq

Increased expression (100):
- ERBB4 (erb-b2 receptor tyrosine kinase 4)
- MDM2 (MDM2 proto-oncogene)
- CELF2 (CUGBP Elav-like family member 2)
- ZBTB20 (zinc finger and BTB domain containing 20)
- PCBP2 (poly(rC) binding protein 2)
- BIRC3 (baculoviral IAP repeat containing 3)
- MED13L (mediator complex subunit 13L)
- BIRC6 (baculoviral IAP repeat containing 6)
- DST (dystonin)
- SLC38A2 (solute carrier family 38 member 2)
- EEF2 (eukaryotic translation elongation factor 2)
- AHNAK (AHNAK nucleoprotein)
- PABPC1 (poly(A) binding protein cytoplasmic 1)
- NEK7 (NIMA related kinase 7)
- EPHA6 (EPH receptor A6)
- TENM3 (teneurin transmembrane protein 3)
- PLK2 (polo like kinase 2)
- EGLN1 (egl-9 family hypoxia inducible factor 1)
- TXNRD1 (thioredoxin reductase 1)
- MMP12 (matrix metallopeptidase 12)
- PDE4D (phosphodiesterase 4D)
- DSCAM (DS cell adhesion molecule)
- HNRNPA2B1 (heterogeneous nuclear ribonucleoprotein A2/B1)
- ECT2 (epithelial cell transforming 2)
- HUWE1 (HECT, UBA and WWE domain containing E3 ubiquitin protein ligase 1)
- OXR1 (oxidation resistance 1)
- EIF4A2 (eukaryotic translation initiation factor 4A2)
- USP9X (ubiquitin specific peptidase 9 X-linked)
- AXIN2 (axin 2)
- TEAD1 (TEA domain transcription factor 1)
- PPP6R3 (protein phosphatase 6 regulatory subunit 3)
- CPOX (coproporphyrinogen oxidase)
- CXADR (CXADR cell adhesion molecule)
- AKT3 (AKT serine/threonine kinase 3)
- CRISPLD1 (cysteine rich secretory protein LCCL domain containing 1)
- MPG (N-methylpurine DNA glycosylase)
- KDM3A (lysine demethylase 3A)
- HSPA9 (heat shock protein family A (Hsp70) member 9)
- DCBLD2 (discoidin, CUB and LCCL domain containing 2)
- CCNL1 (cyclin L1)
- GSK3B (glycogen synthase kinase 3 beta)
- LMO7 (LIM domain 7)
- NPM1 (nucleophosmin 1)
- CDK6 (cyclin dependent kinase 6)
- SLC2A3 (solute carrier family 2 member 3)
- RAD51B (RAD51 paralog B)
- EXOC6B (exocyst complex component 6B)
- ANXA1 (annexin A1)
- UAP1 (UDP-N-acetylglucosamine pyrophosphorylase 1)
- SEC31A (SEC31 homolog A, COPII component)
- IL6ST (interleukin 6 cytokine family signal transducer)
- ATP11A (ATPase phospholipid transporting 11A)
- LRBA (LPS responsive beige-like anchor protein)
- ADGRG6 (adhesion G protein-coupled receptor G6)
- ZNF292 (zinc finger protein 292)
- USP34 (ubiquitin specific peptidase 34)
- PGK1 (phosphoglycerate kinase 1)
- HNRNPH1 (heterogeneous nuclear ribonucleoprotein H1)
- SMYD3 (SET and MYND domain containing 3)
- HDAC9 (histone deacetylase 9)
- LDHA (lactate dehydrogenase A)
- PDK4 (pyruvate dehydrogenase kinase 4)
- CDK19 (cyclin dependent kinase 19)
- RBM39 (RNA binding motif protein 39)
- BCAS3 (BCAS3 microtubule associated cell migration factor)
- KMT2C (lysine methyltransferase 2C)
- CSNK1A1 (casein kinase 1 alpha 1)
- RB1CC1 (RB1 inducible coiled-coil 1)
- MON2 (MON2 regulator of endosome-to-Golgi trafficking)
- HDLBP (high density lipoprotein binding protein)
- PICALM (phosphatidylinositol binding clathrin assembly protein)
- SEPTIN2 (septin 2)
- PHF21A (PHD finger protein 21A)
- DDB2 (damage specific DNA binding protein 2)
- DYNC1H1 (dynein cytoplasmic 1 heavy chain 1)
- MTHFD2 (methylenetetrahydrofolate dehydrogenase (NADP+ dependent) 2, methenyltetrahydrofolate cyclohydrolase)
- MARCHF6 (membrane associated ring-CH-type finger 6)
- PJA2 (praja ring finger ubiquitin ligase 2)
- TSC22D2 (TSC22 domain family member 2)
- STARD4 (StAR related lipid transfer domain containing 4)
- POLR2A (RNA polymerase II subunit A)
- PCNP (PEST proteolytic signal containing nuclear protein)
- TOP2A (DNA topoisomerase II alpha)
- XPO1 (exportin 1)
- NF1 (neurofibromin 1)
- OGA (O-GlcNAcase)
- ZSWIM6 (zinc finger SWIM-type containing 6)
- SPTBN1 (spectrin beta, non-erythrocytic 1)
- USP15 (ubiquitin specific peptidase 15)
- NFAT5 (nuclear factor of activated T cells 5)
- CAMKMT (calmodulin-lysine N-methyltransferase)
- AP3S1 (adaptor related protein complex 3 subunit sigma 1)
- ELP4 (elongator acetyltransferase complex subunit 4)
- AFDN (afadin, adherens junction formation factor)
- CRIM1 (cysteine rich transmembrane BMP regulator 1)
- RAD21 (RAD21 cohesin complex component)
- RHBDD1 (rhomboid domain containing 1)
- ASCC3 (activating signal cointegrator 1 complex subunit 3)
- TBC1D5 (TBC1 domain family member 5)
- CSGALNACT1 (chondroitin sulfate N-acetylgalactosaminyltransferase 1)

Decreased expression (100):
VIM GAPDH ACTG1 SCD HSP90AA1 TPT1 AREG PTMA HSP90B1 ANKRD12 SERPINB2 HMGA2 CUBN NAP1L1 IFIH1 ASPH TMEM41B RPS6 MYL12B KPNB1 SEMA3A RPS27A RPS8 RPL35A RPLP1
NHSL1 JMJD1C MTAP PCDH7 SMURF2 S100A6 PITPNC1 TMSB10 KRR1 HSPD1 NAV3 RPS29 MYL12A RPL37 S100A10 LOC102724023 PRDX1 RPL34 CUX1 RAB7A HMGA1 DIP2B PCDH9 RPS12 RPL9
RPL37A RTN4 MKI67 RPLP2 TM4SF1 BRI3BP RPL26 RPS21 CHCHD2 ERO1A SEMA3C NR2F1 GNAS KCNQ5 RPS13 RPL38 SRGAP1 ZNF804A RPS11 TPM4 RPS27 CMSS1 YWHAB EGR1 RASAL2
TBCA LRRTM4 EHBP1 RPLP0 SET HMGB1 KIF18B TUBA1B RPS23 PA2G4 RPL36A PPM1G RSU1 ADIPOR2 UNC13A FGFR1 AKAP12 ANP32B TRMT112 HDGF RRM2 CCT8 EEF1B2 ANK2 CAVIN1

Gene list: Sivelestat (sodium tetrahydrate)_A-427
Sivelestat (sodium tetrahydrate) perturbation in A-427 cell line (Tahoe Therapeutics)
